Organism: Homo sapiens
Source: Harmonizome dataset CMAP Signatures of Differentially Expressed Genes for Small Molecules
Set type: small molecule perturbation
Association: gene-small molecule associations by differential expression of gene following small molecule perturbation
Measurement: gene expression by microarray

Increased expression (100):
- A4GALT (alpha 1,4-galactosyltransferase (P1PK blood group))
- ACTG2 (actin gamma 2, smooth muscle)
- ACTN2 (actinin alpha 2)
- ADGRB2 (adhesion G protein-coupled receptor B2)
- ADRA2C (adrenoceptor alpha 2C)
- AIF1 (allograft inflammatory factor 1)
- ALK (ALK receptor tyrosine kinase)
- APOC1 (apolipoprotein C1)
- ARHGEF15 (Rho guanine nucleotide exchange factor 15)
- ARID4B (AT-rich interaction domain 4B)
- B3GALT1 (beta-1,3-galactosyltransferase 1)
- BCL11B (BCL11 transcription factor B)
- CACNB1 (calcium voltage-gated channel auxiliary subunit beta 1)
- CAMSAP1 (calmodulin regulated spectrin associated protein 1)
- CCDC181 (coiled-coil domain containing 181)
- CCL23 (C-C motif chemokine ligand 23)
- CDC42 (cell division cycle 42)
- CEP68 (centrosomal protein 68)
- CLDN17 (claudin 17)
- CLTB (clathrin light chain B)
- CR1 (complement C3b/C4b receptor 1 (Knops blood group))
- CRYBG2 (crystallin beta-gamma domain containing 2)
- DHRS7 (dehydrogenase/reductase 7)
- DLX2 (distal-less homeobox 2)
- DNASE1L3 (deoxyribonuclease 1L3)
- EFR3B (EFR3 homolog B)
- ENOX1 (ecto-NOX disulfide-thiol exchanger 1)
- EPX (eosinophil peroxidase)
- FABP7 (fatty acid binding protein 7)
- FAM234B (family with sequence similarity 234 member B)
- FLOT1 (flotillin 1)
- FMOD (fibromodulin)
- FOXN2 (forkhead box N2)
- FRMD4B (FERM domain containing 4B)
- GAD2 (glutamate decarboxylase 2)
- GJA8 (gap junction protein alpha 8)
- GOLGA8A (golgin A8 family member A)
- GUK1 (guanylate kinase 1)
- HIC2 (HIC ZBTB transcriptional repressor 2)
- HMOX1 (heme oxygenase 1)
- HTR3A (5-hydroxytryptamine receptor 3A)
- IGLJ3 (immunoglobulin lambda joining 3)
- IL12A (interleukin 12A)
- ING4 (inhibitor of growth family member 4)
- IRF5 (interferon regulatory factor 5)
- ITGB1 (integrin subunit beta 1)
- ITGB8 (integrin subunit beta 8)
- KCNH6 (potassium voltage-gated channel subfamily H member 6)
- KLK12 (kallikrein related peptidase 12)
- LARGE1 (LARGE xylosyl- and glucuronyltransferase 1)
- LCOR (ligand dependent nuclear receptor corepressor)
- LCP2 (lymphocyte cytosolic protein 2)
- LLGL1 (LLGL scribble cell polarity complex component 1)
- LOC100286895 (cell division cycle 27 homolog pseudogene)
- LTBP4 (latent transforming growth factor beta binding protein 4)
- MCTP2 (multiple C2 and transmembrane domain containing 2)
- MEG3 (maternally expressed 3)
- MIR9-1HG (MIR9-1 host gene)
- MNMIP1 (manchette microtubule inner protein 1)
- MPPE1 (metallophosphoesterase 1)
- MRPS18C (mitochondrial ribosomal protein S18C)
- MST1L (macrophage stimulating 1 like (pseudogene))
- MTHFR (methylenetetrahydrofolate reductase)
- MUC7 (mucin 7, secreted)
- MYCN (MYCN proto-oncogene, bHLH transcription factor)
- N4BP2L2-IT2 (N4BPL2 intronic transcript 2)
- NAB2 (NGFI-A binding protein 2)
- PAPPA (pappalysin 1)
- PARVA (parvin alpha)
- PAX3 (paired box 3)
- PCDHB3 (protocadherin beta 3)
- PHLPP2 (PH domain and leucine rich repeat protein phosphatase 2)
- PIP5K1A (phosphatidylinositol-4-phosphate 5-kinase type 1 alpha)
- PLPPR4 (phospholipid phosphatase related 4)
- PRB1 (proline rich protein BstNI subfamily 1)
- PRO2964
- RHAG (Rh associated glycoprotein)
- RNF126P1 (ring finger protein 126 pseudogene 1)
- RPL35A (ribosomal protein L35a)
- RPS3A (ribosomal protein S3A)
- RUNX1 (RUNX family transcription factor 1)
- SGCA (sarcoglycan alpha)
- SIRT4 (sirtuin 4)
- SLC16A5 (solute carrier family 16 member 5)
- SLC2A1 (solute carrier family 2 member 1)
- SNTB2 (syntrophin beta 2)
- SRRM2 (serine/arginine repetitive matrix 2)
- SSX3 (SSX family member 3)
- TAAR3P (trace amine associated receptor 3, pseudogene)
- TBC1D2 (TBC1 domain family member 2)
- TCF3 (transcription factor 3)
- TIAM2 (TIAM Rac1 associated GEF 2)
- TMEM121 (transmembrane protein 121)
- TMEM231 (transmembrane protein 231)
- TTLL5 (tubulin tyrosine ligase like 5)
- VAMP5 (vesicle associated membrane protein 5)
- VN1R1 (vomeronasal 1 receptor 1)
- ZBTB20 (zinc finger and BTB domain containing 20)
- ZNF268 (zinc finger protein 268)
- ZNF609 (zinc finger protein 609)

Decreased expression (97):
- AAAS (aladin WD repeat nucleoporin)
- ABHD17B (abhydrolase domain containing 17B, depalmitoylase)
- ABHD8 (abhydrolase domain containing 8)
- ACOX2 (acyl-CoA oxidase 2)
- AGO4 (argonaute RISC component 4)
- ANKFY1 (ankyrin repeat and FYVE domain containing 1)
- AP1G2 (adaptor related protein complex 1 subunit gamma 2)
- ARMCX4 (armadillo repeat containing X-linked 4)
- ARSB (arylsulfatase B)
- BOLA1 (bolA family member 1)
- CATSPERZ (catsper channel auxiliary subunit zeta)
- CCNO (cyclin O)
- CCT6B (chaperonin containing TCP1 subunit 6B)
- CD3D (CD3 delta subunit of T-cell receptor complex)
- CDK6 (cyclin dependent kinase 6)
- CDKL3 (cyclin dependent kinase like 3)
- CENPO (centromere protein O)
- CEP131 (centrosomal protein 131)
- CISH (cytokine inducible SH2 containing protein)
- CLCN5 (Cl-/H+ antiporter 5)
- CPNE7 (copine 7)
- CPZ (carboxypeptidase Z)
- CWF19L1 (CWF19 like cell cycle control factor 1)
- DMTN (dematin actin binding protein)
- DTX2 (deltex E3 ubiquitin ligase 2)
- ELSPBP1 (epididymal sperm binding protein 1)
- FAM184A (family with sequence similarity 184 member A)
- FBXO2 (F-box protein 2)
- FOXRED2 (FAD dependent oxidoreductase domain containing 2)
- GLDC (glycine decarboxylase)
- GPC3 (glypican 3)
- GPX2 (glutathione peroxidase 2)
- GRB7 (growth factor receptor bound protein 7)
- H1-0 (H1.0 linker histone)
- HOOK1 (hook microtubule tethering protein 1)
- HSPB6 (heat shock protein family B (small) member 6)
- HYAL2 (hyaluronidase 2)
- IL6 (interleukin 6)
- IREB2 (iron responsive element binding protein 2)
- JCAD (junctional cadherin 5 associated)
- KIAA0753 (KIAA0753)
- KLF11 (KLF transcription factor 11)
- KRT75 (keratin 75)
- L2HGDH (L-2-hydroxyglutarate dehydrogenase)
- LIMS2 (LIM zinc finger domain containing 2)
- LMO7 (LIM domain 7)
- LRRC37A4P (leucine rich repeat containing 37 member A4, pseudogene)
- MANSC1 (MANSC domain containing 1)
- MAP3K20 (mitogen-activated protein kinase kinase kinase 20)
- MFSD6 (major facilitator superfamily domain containing 6)
- MILR1 (mast cell immunoglobulin like receptor 1)
- MINDY3 (MINDY lysine 48 deubiquitinase 3)
- MTA2 (metastasis associated 1 family member 2)
- MUC3A (mucin 3A, cell surface associated)
- NOCT (nocturnin)
- NOL12 (nucleolar protein 12)
- P2RY6 (pyrimidinergic receptor P2Y6)
- PC (pyruvate carboxylase)
- PID1 (phosphotyrosine interaction domain containing 1)
- PLEKHM2 (pleckstrin homology and RUN domain containing M2)
- PLXNA3 (plexin A3)
- POMT2 (protein O-mannosyltransferase 2)
- RABEP1 (rabaptin, RAB GTPase binding effector protein 1)
- RAPGEFL1 (Rap guanine nucleotide exchange factor like 1)
- RAPSN (receptor associated protein of the synapse)
- RARS1 (arginyl-tRNA synthetase 1)
- RHOBTB2 (Rho related BTB domain containing 2)
- SCAMP5 (secretory carrier membrane protein 5)
- SEC14L2 (SEC14 like lipid binding 2)
- SENP2 (SUMO specific peptidase 2)
- SH3GLB2 (SH3 domain containing GRB2 like, endophilin B2)
- SLC14A1 (solute carrier family 14 member 1 (Kidd blood group))
- SLC30A1 (solute carrier family 30 member 1)
- SMAD7 (SMAD family member 7)
- SMPDL3B (sphingomyelin phosphodiesterase acid like 3B)
- SND1-IT1 (SND1 intronic transcript 1)
- STEEP1 (STING1 ER exit protein 1)
- TBC1D22B (TBC1 domain family member 22B)
- TBL1XR1 (TBL1X/Y related 1)
- TEP1 (telomerase associated protein 1)
- TGIF1 (TGFB induced factor homeobox 1)
- THBS3 (thrombospondin 3)
- TINAGL1 (tubulointerstitial nephritis antigen like 1)
- TMEM62 (transmembrane protein 62)
- TMOD3 (tropomodulin 3)
- TPRA1 (transmembrane protein adipocyte associated 1)
- TUBB2B (tubulin beta 2B class IIb)
- UGT8 (UDP glycosyltransferase 8)
- USP18 (ubiquitin specific peptidase 18)
- VPS33A (VPS33A core subunit of CORVET and HOPS complexes)
- WDR18 (WD repeat domain 18)
- YOD1 (YOD1 deubiquitinase)
- ZCWPW1 (zinc finger CW-type and PWWP domain containing 1)
- ZNF137P (zinc finger protein 137, pseudogene)
- ZNF529 (zinc finger protein 529)
- ZNF747 (zinc finger protein 747)
- ZXDB (zinc finger X-linked duplicated B)

Set: ergocalciferol-6746
